# CPC007 VCAP 6H-BRD-K86456986-10.0

Organism: Homo sapiens
Source: Enrichr library LINCS L1000 Chem Pert
Set type: genes differentially expressed after treatment with a drug or compound
Resource: https://clue.io/

Up-regulated or higher (20):
ACTL7A, ATP1B1, BNIP3, COPS7B, COPS8, CPNE6, CPOX, ITGB4, KIF18B, KRT6A, LHX1, NENF, NOX1, NPM3, NRG1, PHACTR1, TAF4, TOX4, TSKU, ZNF10

Down-regulated or lower (14):
BCL6, CCDC144A, CRB1, CYB5B, DHDDS, FOXI1, HADHB, MOG, P2RY13, PGRMC1, PKP3, PLS1, SPACA9, TARBP1
